Organism: Homo sapiens
Source: Enrichr library LINCS L1000 Chem Pert
Set type: genes differentially expressed after treatment with a drug or compound
Resource: https://clue.io/

Up-regulated or higher (71):
PLCE1, CRY2, ISYNA1, DPT, CCND2, CCDC144A, SYNRG, CEP72, CA4, ADRA1A, APOE, HAVCR1, ALOX5AP, NOS3, UGT8, NFATC3, CEBPD, GATA2, MSX1, AURKA, HSPG2, NPAS1, DTNA, WASHC3, ACAA2,
GRK6, DPM2, ITPR1, LMO4, ALDH18A1, HBB, ITGA7, MFNG, ATP5F1D, ADH5, ADCYAP1, ARHGAP19, MCM3, COL4A3, ATXN2L, PLS1, AAK1, AP1S1, CRTC3, LIMCH1, CFH, DCAF11, FAIM, ARHGAP33, PAX4,
CPD, WSB1, PPARG, LINC00472, HAX1, PRY, HTR5A, NNT, CLN8, NPHP4, CEP76, MRM1, HDAC6, DNTTIP2, IDUA, TXNRD1, HIC2, ADA, WFDC8, CA14, ZNF33B

Down-regulated or lower (41):
- KXD1 (KxDL motif containing 1)
- ADCY2 (adenylate cyclase 2)
- TIMM9 (translocase of inner mitochondrial membrane 9)
- HFE (homeostatic iron regulator)
- TIMM17B (translocase of inner mitochondrial membrane 17B)
- CD86 (CD86 molecule)
- ATP8B4 (ATPase phospholipid transporting 8B4 (putative))
- EED (embryonic ectoderm development)
- APOL5 (apolipoprotein L5)
- CNOT4 (CCR4-NOT transcription complex subunit 4)
- DUSP3 (dual specificity phosphatase 3)
- ADAM17 (ADAM metallopeptidase domain 17)
- GPRC5B (G protein-coupled receptor class C group 5 member B)
- ARID4B (AT-rich interaction domain 4B)
- EML3 (EMAP like 3)
- RFC2 (replication factor C subunit 2)
- PSME2 (proteasome activator subunit 2)
- CENPC (centromere protein C)
- GFI1B (growth factor independent 1B transcriptional repressor)
- COPS8 (COP9 signalosome subunit 8)
- TRIM2 (tripartite motif containing 2)
- HLA-DMA (major histocompatibility complex, class II, DM alpha)
- CDK5RAP3 (CDK5 regulatory subunit associated protein 3)
- OXCT1 (3-oxoacid CoA-transferase 1)
- ASB1 (ankyrin repeat and SOCS box containing 1)
- GTF2A1 (general transcription factor IIA subunit 1)
- CHD7 (chromodomain helicase DNA binding protein 7)
- EXOSC4 (exosome component 4)
- ZNF586 (zinc finger protein 586)
- TNIP1 (TNFAIP3 interacting protein 1)
- STAT5B (signal transducer and activator of transcription 5B)
- FGFR2 (fibroblast growth factor receptor 2)
- C2CD2 (C2 calcium dependent domain containing 2)
- ATP5MJ (ATP synthase membrane subunit j)
- DICER1 (dicer 1, ribonuclease III)
- DAXX (death domain associated protein)
- ARHGAP25 (Rho GTPase activating protein 25)
- HADHB (hydroxyacyl-CoA dehydrogenase trifunctional multienzyme complex subunit beta)
- CDH4 (cadherin 4)
- HMGCR (3-hydroxy-3-methylglutaryl-CoA reductase)
- P4HTM (prolyl 4-hydroxylase, transmembrane)

Gene set: CPC014 PC3 24H-BRD-K31841256-10.0
